Gene set: Ralfinamide
Species: Homo sapiens
Database: Enrichr library Proteomics Drug Atlas 2023
Set type: proteins whose abundance changes after treatment with a compound
Resource: https://www.nature.com/articles/s41587-022-01539-0

Up-regulated or higher (144):
- AAGAB (alpha and gamma adaptin binding protein)
- ABCD4 (ATP binding cassette subfamily D member 4)
- ABHD3 (abhydrolase domain containing 3, phospholipase)
- ADAM19 (ADAM metallopeptidase domain 19)
- AKAP6 (A-kinase anchoring protein 6)
- AREL1 (apoptosis resistant E3 ubiquitin protein ligase 1)
- ARHGEF35 (Rho guanine nucleotide exchange factor 35)
- ARL2BP (ARF like GTPase 2 binding protein)
- ASTE1 (asteroid structure-specific endonuclease 1)
- ATXN7L1 (ataxin 7 like 1)
- AZGP1 (alpha-2-glycoprotein 1, zinc-binding)
- B4GALT2 (beta-1,4-galactosyltransferase 2)
- BAG4 (BAG cochaperone 4)
- BANF1 (barrier to autointegration nuclear assembly factor 1)
- BDP1 (BDP1 general transcription factor IIIB subunit)
- BEND7 (BEN domain containing 7)
- BLOC1S3 (biogenesis of lysosomal organelles complex 1 subunit 3)
- CD99 (CD99 molecule (Xg blood group))
- CDC25B (cell division cycle 25B)
- CERS5 (ceramide synthase 5)
- CHCHD4 (coiled-coil-helix-coiled-coil-helix domain containing 4)
- CST6 (cystatin E/M)
- CYBA (cytochrome b-245 alpha chain)
- CYP4F22 (cytochrome P450 family 4 subfamily F member 22)
- DBI (diazepam binding inhibitor, acyl-CoA binding protein)
- DDAH2 (DDAH family member 2, ADMA-independent)
- DDT (D-dopachrome tautomerase)
- DSCAML1 (DS cell adhesion molecule like 1)
- DUSP6 (dual specificity phosphatase 6)
- ECM1 (extracellular matrix protein 1)
- EEF1B2 (eukaryotic translation elongation factor 1 beta 2)
- EIF5A2 (eukaryotic translation initiation factor 5A2)
- ELFN1 (extracellular leucine rich repeat and fibronectin type III domain containing 1)
- ELOC (elongin C)
- EMP3 (epithelial membrane protein 3 (MAM blood group))
- ENY2 (ENY2 transcription and export complex 2 subunit)
- EPM2AIP1 (EPM2A interacting protein 1)
- ERBB4 (erb-b2 receptor tyrosine kinase 4)
- FAAH2 (fatty acid amide hydrolase 2)
- FGB (fibrinogen beta chain)
- FGFR1OP2 (FGFR1 oncogene partner 2)
- GALNT5 (polypeptide N-acetylgalactosaminyltransferase 5)
- GGCX (gamma-glutamyl carboxylase)
- GINS4 (GINS complex subunit 4)
- GLCCI1 (glucocorticoid induced 1)
- GLRX (glutaredoxin)
- GM2A (ganglioside GM2 activator)
- GON7 (GON7 subunit of KEOPS complex)
- GPRC5C (G protein-coupled receptor class C group 5 member C)
- GRN (granulin precursor)
- GTF2A2 (general transcription factor IIA subunit 2)
- HACD1 (3-hydroxyacyl-CoA dehydratase 1)
- HBA1 (hemoglobin subunit alpha 1)
- HEBP2 (heme binding protein 2)
- HM13 (histocompatibility minor 13)
- HPCAL4 (hippocalcin like 4)
- HSPG2 (heparan sulfate proteoglycan 2)
- INPP5A (inositol polyphosphate-5-phosphatase A)
- IQCE (IQ motif containing E)
- ISCA2 (iron-sulfur cluster assembly 2)
- KAT14 (lysine acetyltransferase 14)
- LGALS3 (galectin 3)
- LSM5 (LSM5 homolog, U6 small nuclear RNA and mRNA degradation associated)
- LSM7 (LSM7 homolog, U6 small nuclear RNA and mRNA degradation associated)
- MCF2L (MCF.2 cell line derived transforming sequence like)
- MIB2 (MIB E3 ubiquitin protein ligase 2)
- MYCBP (MYC binding protein)
- NAGPA (N-acetylglucosamine-1-phosphodiester alpha-N-acetylglucosaminidase)
- NAP1L1 (nucleosome assembly protein 1 like 1)
- NLRC3 (NLR family CARD domain containing 3)
- NRBF2 (nuclear receptor binding factor 2)
- P4HA1 (prolyl 4-hydroxylase subunit alpha 1)
- PAXIP1 (PAX interacting protein 1)
- PDE2A (phosphodiesterase 2A)
- PEX13 (peroxisomal biogenesis factor 13)
- PHF21A (PHD finger protein 21A)
- PIGQ (phosphatidylinositol glycan anchor biosynthesis class Q)
- PIMREG (PICALM interacting mitotic regulator)
- PIP (prolactin induced protein)
- PKHD1L1 (PKHD1 like 1)
- PLA2G15 (phospholipase A2 group XV)
- PLCH1 (phospholipase C eta 1)
- POLR2I (RNA polymerase II subunit I)
- PPP1R2 (protein phosphatase 1 regulatory inhibitor subunit 2)
- PRR5 (proline rich 5)
- PSAP (prosaposin)
- PSEN2 (presenilin 2)
- PTRHD1 (peptidyl-tRNA hydrolase domain containing 1)
- PTTG1IP (PTTG1 interacting protein)
- RAB25 (RAB25, member RAS oncogene family)
- RAB3C (RAB3C, member RAS oncogene family)
- RABEP2 (rabaptin, RAB GTPase binding effector protein 2)
- RAET1G (retinoic acid early transcript 1G)
- RBKS (ribokinase)
- RBPJL (recombination signal binding protein for immunoglobulin kappa J region like)
- RNF185 (ring finger protein 185)
- RPL26 (ribosomal protein L26)
- RPLP1 (ribosomal protein lateral stalk subunit P1)
- S100A14 (S100 calcium binding protein A14)
- S100A16 (S100 calcium binding protein A16)
- S100A2 (S100 calcium binding protein A2)
- SBSN (suprabasin)
- SELENBP1 (selenium binding protein 1)
- SERPINB5 (serpin family B member 5)
- SFR1 (SWI5 dependent homologous recombination repair protein 1)
- SIN3B (SIN3 transcription regulator family member B)
- SKIL (SKI like proto-oncogene)
- SLC17A5 (solute carrier family 17 member 5)
- SLC25A39 (solute carrier family 25 member 39)
- SLC38A12 (solute carrier family 38 member 12)
- SLC38A9 (solute carrier family 38 member 9)
- SLC45A1 (solute carrier family 45 member 1)
- STRIP2 (striatin interacting protein 2)
- SYNE1 (spectrin repeat containing nuclear envelope protein 1)
- SYNJ1 (synaptojanin 1)
- SYPL1 (synaptophysin like 1)
- TACSTD2 (tumor associated calcium signal transducer 2)
- TAF10 (TATA-box binding protein associated factor 10)
- TBC1D31 (TBC1 domain family member 31)
- TCEA3 (transcription elongation factor A3)
- TCF3 (transcription factor 3)
- TEAD1 (TEA domain transcription factor 1)
- TIFA (TRAF interacting protein with forkhead associated domain)
- TIPIN (TIMELESS interacting protein)
- TMC4 (transmembrane channel like 4)
- TMEM64 (transmembrane protein 64)
- TNNC2 (troponin C2, fast skeletal type)
- TOB1 (transducer of ERBB2, 1)
- TP53 (tumor protein p53)
- TPM1 (tropomyosin 1)
- TPM2 (tropomyosin 2)
- TPM3 (tropomyosin 3)
- TSR2 (TSR2 ribosome maturation factor)
- TTC8 (tetratricopeptide repeat domain 8)
- UBE2A (ubiquitin conjugating enzyme E2 A)
- UFC1 (ubiquitin-fold modifier conjugating enzyme 1)
- WDR20 (WD repeat domain 20)
- XRCC2 (X-ray repair cross complementing 2)
- ZC3H12C (zinc finger CCCH-type containing 12C)
- ZNF197 (zinc finger protein 197)
- ZNF239 (zinc finger protein 239)
- ZNF317 (zinc finger protein 317)
- ZNF616 (zinc finger protein 616)
- ZNF724 (zinc finger protein 724)

Down-regulated or lower (146):
- CCAR2 (cell cycle and apoptosis regulator 2)
- SELENOW (selenoprotein W)
- ARAP2 (ArfGAP with RhoGAP domain, ankyrin repeat and PH domain 2)
- AMPD1 (adenosine monophosphate deaminase 1)
- LYRM1 (LYR motif containing 1)
- RTL8C (retrotransposon Gag like 8C)
- EIF2B4 (eukaryotic translation initiation factor 2B subunit delta)
- TNXB (tenascin XB)
- ACP1 (acid phosphatase 1)
- PAQR4 (progestin and adipoQ receptor family member 4)
- TIGD5 (tigger transposable element derived 5)
- IRX4 (iroquois homeobox 4)
- GTF2IRD1 (GTF2I repeat domain containing 1)
- EXPH5 (exophilin 5)
- COX20 (cytochrome c oxidase assembly factor COX20)
- LRRC45 (leucine rich repeat containing 45)
- TSTD2 (thiosulfate sulfurtransferase like domain containing 2)
- PLEKHB1 (pleckstrin homology domain containing B1)
- SLC25A30 (solute carrier family 25 member 30)
- KGD4 (alpha-ketoglutarate dehydrogenase subunit 4)
- HNRNPU (heterogeneous nuclear ribonucleoprotein U)
- ZBTB45 (zinc finger and BTB domain containing 45)
- MKNK1 (MAPK interacting serine/threonine kinase 1)
- SLC12A5 (solute carrier family 12 member 5)
- NFIX (nuclear factor I X)
- MTRF1 (mitochondrial translation release factor 1)
- HLA-F (major histocompatibility complex, class I, F)
- BRK1 (BRICK1 subunit of SCAR/WAVE actin nucleating complex)
- SYNE4 (spectrin repeat containing nuclear envelope family member 4)
- H1-3 (H1.3 linker histone, cluster member)
- CFAP410 (cilia and flagella associated protein 410)
- ZNF587 (zinc finger protein 587)
- OTULIN (OTU deubiquitinase with linear linkage specificity)
- ZNF691 (zinc finger protein 691)
- TMBIM6 (transmembrane BAX inhibitor motif containing 6)
- VWDE (von Willebrand factor D and EGF domains)
- CCDC71 (coiled-coil domain containing 71)
- METAP1D (methionyl aminopeptidase type 1D, mitochondrial)
- MIPOL1 (mirror-image polydactyly 1)
- PARD6G (par-6 family cell polarity regulator gamma)
- TMEM231 (transmembrane protein 231)
- ROGDI (rogdi atypical leucine zipper)
- MYT1 (myelin transcription factor 1)
- BTBD9 (BTB domain containing 9)
- DPYSL2 (dihydropyrimidinase like 2)
- DNAJB5 (DnaJ heat shock protein family (Hsp40) member B5)
- FHL2 (four and a half LIM domains 2)
- TIPE1 (TNF alpha induced protein 8 like 1)
- WDR13 (WD repeat domain 13)
- HMGN3 (high mobility group nucleosomal binding domain 3)
- RNF19B (ring finger protein 19B)
- MKRN1 (makorin ring finger protein 1)
- CCDC73 (coiled-coil domain containing 73)
- PCDH1 (protocadherin 1)
- RPL36A (ribosomal protein L36a)
- MCM9 (minichromosome maintenance 9 homologous recombination repair factor)
- GAS2L3 (growth arrest specific 2 like 3)
- LARGE2 (LARGE xylosyl- and glucuronyltransferase 2)
- RPS27A (ribosomal protein S27a)
- RBMXL1 (RBMX like 1)
- FLNA (filamin A)
- TAF1L (TATA-box binding protein associated factor 1 like)
- PRR12 (proline rich 12)
- H1-0 (H1.0 linker histone)
- PTPRD (protein tyrosine phosphatase receptor type D)
- DGKD (diacylglycerol kinase delta)
- TTLL4 (tubulin tyrosine ligase like 4)
- LTBP3 (latent transforming growth factor beta binding protein 3)
- SLC35B1 (solute carrier family 35 member B1)
- SPATA33 (spermatogenesis associated 33)
- DEPDC1B (DEP domain containing 1B)
- PAN2 (poly(A) specific ribonuclease subunit PAN2)
- SUGCT (succinyl-CoA:glutarate-CoA transferase)
- AKTIP (AKT interacting protein)
- TMA16 (translation machinery associated 16 homolog)
- ADGRL1 (adhesion G protein-coupled receptor L1)
- NUCKS1 (nuclear casein kinase and cyclin dependent kinase substrate 1)
- TMPPE (transmembrane protein with metallophosphoesterase domain)
- FGD6 (FYVE, RhoGEF and PH domain containing 6)
- ANKRD16 (ankyrin repeat domain 16)
- H1-5 (H1.5 linker histone, cluster member)
- SLC4A3 (solute carrier family 4 member 3)
- ABITRAM (actin binding transcription modulator)
- CASP10 (caspase 10)
- TAF9B (TATA-box binding protein associated factor 9b)
- RIN3 (Ras and Rab interactor 3)
- SMARCA2 (SWI/SNF related BAF chromatin remodeling complex subunit ATPase 2)
- NPRL2 (NPR2 like, GATOR1 complex subunit)
- NCKAP1L (NCK associated protein 1 like)
- DERPC (DERPC proline and glycine rich nuclear protein)
- CEMIP (cell migration inducing hyaluronidase 1)
- ELMO1 (engulfment and cell motility 1)
- TNFSF9 (TNF superfamily member 9)
- TBC1D30 (TBC1 domain family member 30)
- HOXB7 (homeobox B7)
- ARHGAP19 (Rho GTPase activating protein 19)
- SMN1 (survival of motor neuron 1, telomeric)
- MSRB2 (methionine sulfoxide reductase B2)
- ARL13B (ARF like GTPase 13B)
- CBFA2T2 (CBFA2/RUNX1 partner transcriptional co-repressor 2)
- YBX3 (Y-box binding protein 3)
- ZNF227 (zinc finger protein 227)
- MYPOP (Myb related transcription factor, partner of profilin)
- ZIC5 (Zic family zinc finger 5)
- EEF1A1 (eukaryotic translation elongation factor 1 alpha 1)
- TMEM184C (transmembrane protein 184C)
- KDM6A (lysine demethylase 6A)
- LANCL3 (LanC like family member 3)
- MSH5 (mutS homolog 5)
- TIMM23 (translocase of inner mitochondrial membrane 23)
- MTERF1 (mitochondrial transcription termination factor 1)
- OSBP2 (oxysterol binding protein 2)
- SLC43A2 (solute carrier family 43 member 2)
- DNAH14 (dynein axonemal heavy chain 14)
- ZCCHC10 (zinc finger CCHC-type containing 10)
- COL14A1 (collagen type XIV alpha 1 chain)
- ZNF496 (zinc finger protein 496)
- ATP6V0A1 (ATPase H+ transporting V0 subunit a1)
- GLS (glutaminase)
- WIPI1 (WD repeat domain, phosphoinositide interacting 1)
- HMBOX1 (homeobox containing 1)
- LMOD1 (leiomodin 1)
- GBA2 (glucosylceramidase beta 2)
- ZCCHC24 (zinc finger CCHC-type containing 24)
- TDG (thymine DNA glycosylase)
- B9D1 (B9 domain containing 1)
- TTN (titin)
- SEC14L1 (SEC14 like lipid binding 1)
- MED12L (mediator complex subunit 12L)
- GTF3A (general transcription factor IIIA)
- ACTBL2 (actin beta like 2)
- RSL24D1 (ribosomal L24 domain containing 1)
- MAZ (MYC associated zinc finger protein)
- RAB28 (RAB28, member RAS oncogene family)
- TMEM222 (transmembrane protein 222)
- DOLK (dolichol kinase)
- TRAF3 (TNF receptor associated factor 3)
- TCP11L1 (t-complex 11 like 1)
- GPR108 (G protein-coupled receptor 108)
- TRIM7 (tripartite motif containing 7)
- ACIN1 (apoptotic chromatin condensation inducer 1)
- PPP2R5C (protein phosphatase 2 regulatory subunit B'gamma)
- SLC43A3 (solute carrier family 43 member 3)
- ITGA7 (integrin subunit alpha 7)
- ZNF22 (zinc finger protein 22)
- ALKBH5 (alkB homolog 5, RNA demethylase)
